Gene set: Negative Csl Damage P53 GSE77370 1
Species: Homo sapiens
Database: Enrichr library RNAseq Automatic GEO Signatures Human
Study: GSE77370
Set type: genes differentially expressed between conditions of a GEO RNA-seq study

Up-regulated or higher (250):
ABITRAM AC096949.1 ACTR10 ADNP AKAP10 ALG13 ANKHD1-EIF4EBP3 ANKIB1 AP3B1 AP3M1 ARFGEF1 ARL2BP ARV1 ATMIN ATP5F1E BABAM2 BIVM-ERCC5 BRD7 BZW1P2 C14orf119 CALCOCO2 CAST CCAR1 CCDC59 CCNT2
CDC16 CEP290 CEP57 CEP95 CNOT4 COG3 COMMD3-BMI1 COPB1 COPS2 COX7B CSNK2B CUL2 CUL3 DCAF6 DDX5 DENND4A DMTF1 DNAJC13 DNAJC2 DOCK11 DOCK7 DYM ECPAS EDRF1 EI24
EIF2A EIF2AK1 EIF3E ERP44 ESD EXOC1 FAF2 FBXO11 FBXO7 FNBP4 GCC2 GLT8D1 GOLGA4 GOLGA5 GPBP1 GPX8 GTF2E2 HMG20A HMGN4 HP1BP3 HSF2 ICE1 IFT81 IST1 ITFG1
JKAMP KATNA1 KCTD6 KDELR1 KRIT1 KTN1 LDAH LGALS8 LRPPRC LTA4H MAP1LC3B MAP2K4 MAP3K7 MAP4K3 MARCHF7 MAT2A MATR3 MBD4 MCPH1 MFN1 MON2 MORC3 MRPL13 MRRF MSL3B
MT-ND1 MTERF3 MTRF1 MYSM1 NDUFAF7 NFE2L2 NGLY1 NIPBL NKTR NPEPPS NPIPA7 NUCB2 NUDT5 NUDT6 NUMB NUP54 OCIAD1 OCRL ODR4 OLA1 PABPC1 PCM1 PDCD6IP PDIA3 PDS5A
PHF20L1 PHF3 PIBF1 PIK3CA PKN2 POLI POLK POLR2B PPID PPIL4 PPP1R21 PPP4R1 PPP6C PRKD3 PRP4K PRPF39 PTCD3 PTPN2 RAB5A RAD17 RAD50 RBBP4 RBBP6 RBM39 RESF1
REV1 RGPD6 RMND1 RMP64 RP11-111K18.1 RP11-212D19.4 RP11-432B6.3 RP11-466H18.1 RP11-572P18.1 RP11-717K11.2 RPL17-C18orf32 RTRAF RWDD2B RYK S100PBP SCAF11 SCAF8 SCFD1 SEC24B SEC31A SENP6 SF3B1 SKIC3 SKP1 SLTM
SMARCA1 SMARCA5 SMARCAD1 SMC3 SMC6 SMNDC1 SNW1 SNX13 SNX14 SNX22 SNX7 SOS2 SPIN1 SREK1 STAG1 STAG2 STK24 STK38 SUPT20H SUPV3L1 TAB2 TAB3 TASOR2 TBK1 TBP
TCF12 TDRD3 TENT2 THAP12 THOC1 THOC2 THOC7 TIAL1 TIMM9 TMED7-TICAM2 TMEM230 TMF1 TOMM70 TPP2 TPR TRAPPC11 TRAPPC8 TRPM7 TUT4 TXNL1 U2SURP URI1 USO1 USP25 USP28
VAPA VEZF1 VPS50 VPS54 VPS8 WAC WASHC3 WASHC5 WDR11 WDR75 XRN2 YWHAB ZC3H14 ZC3H7A ZDHHC6 ZFP90 ZNF146 ZNF260 ZNF33A ZNF438 ZNF561 ZNF638 ZNF655 ZNF84 ZZZ3

Down-regulated or lower (250):
TMED1 CTC-429P9.4 NR1H2 SACK1A RP11-192H23.4 NDUFB8 MTRNR2L4 DLG5 TSSC4 EMILIN1 HACL2 TMEM250 RPTOR RPS28P7 CBX8 CLUH TRMT61A FKBP8 ANTKMT H1-4 TMEM141 RNF40 RAI1 DAPK3 ATP5ME
RRBP1 ACTBP1 AAMP FKBP2 SH3GL1 HPS6 GPSM1 ZNF316 KMT2B RP11-599B13.6 SLC66A2 ENDOG TSR2 TECPR1 TXLNA KCTD17 FBRS CTC-281F24.5 TCAF1P1 GIPC1 MAP2K7 POLR2E ARHGEF18 CSNK1G2 FAM53B
FBXW5 SCRIB RCC1L TNRC6B PRR12 EHBP1L1 TEX101 RBM14-RBM4 DYNLL2 DBNL SCAF1 NRSN1 PITPNM1 WDR74 RP11-343C2.11 TAOK2 PHETA1 EGLN2 MICOS10-NBL1 LETM1 ZC3H4 SRSF9 EDF1 ELOF1 RABEP2
PIN1 MICOS13 RTL1 ZNF428 AC010970.2 PPP1R9B MAP3K11 LENG1 JOSD2 ZIC5 NFIC AC141586.5 C15orf40 CLTB CXXC4 ABHD17A CCDC124 RING1 SLC22A20P TRIM17 DNPH1 CCDC12 DNAJB2 DHX38 CPOX
FOXK1 PPEF2 PEX26 H4C16 GSG1L POU3F2 DDX54 WTIP NF2 MRPL41 MPND GFER RP11-98J23.1 CSNK1D CTDP1 DOHH MOB2 RAB4B HINT3 PHRF1 RASEF CASTOR2 TNRC18 SLX9 H4C3
ESRRA ZNF354B FUBP3 CCDC9 POU3F3 PLCG2 SNRNP70 MIGA2 AMDHD1 RP11-274B21.12 PQBP1 TPGS1 PLEC EEF1A1P24 SART1 ATG101 SUPT6H NOSIP ZFP91-CNTF IRGQ PTRH1 CLIP2 PURA CBX6 SKOR2
HS3ST4 MAP7D1 CTU1 HNRNPA0 SBF1 PLLP ZFHX3 PIAS4 SERTAD1 SLC38A9 H4C5 ZNF513 SNRNP35 AC127070.1 TIMM13 TMPPE MZT2B RPL8 TRIP6 RP11-1023L17.2 TEKTIP1 NOL9 RIMBP3C DEF8 CAVIN1
RAD54L2 VPS18 AP000769.1 SLC33A2 ZNF710 NCOR2 UNC45A ARF3 BORCS6 SP8 MBD3 OTUD7B EEF1A1P38 SUPT5H SLC38A10 SPTSSA MGAT1 SSNA1 PES1 CDIPT RABAC1 CTB-50L17.10 KMT2D MAD1L1 ZFP41
NIBAN2 ANKRD30BL IBA57 RBM42 SAFB GTF2F1 RABL6 UBL5 ZGPAT IRF2BP1 FBXL19 ESS2 H3C15 UBXN6 RNF168 CNOT12 GPATCH3 AKT2 EVA1B ANAPC11 ZNF282 CDHR5 BRF1 ARFRP1 ARL6IP4
INTS1 KIF1C TFPT AP5B1 AC006486.9 CTBP1 EVI5L ZNF787 KLF15 H3C14 CEP170B NDUFC2 RP11-458D21.5 AC069368.3 POMK STUB1 ZNF460 DDRGK1 CD2BP2 NDUFA13 ZSWIM9 RMDN3 MTRNR2L11 FBXL18 CACTIN
